Organism: Homo sapiens
Source: Enrichr library RNAseq Automatic GEO Signatures Human
Set type: genes differentially expressed between conditions of a GEO RNA-seq study

Up-regulated or higher (250):
ABRAXAS1, AC010547.9, AC018804.6, ACTG1P10, ADD3, AKAP7, ANTXRLP1, AP000580.1, APAF1, ARHGEF3, ARPP21, ARV1, ATAD5, BAD, BARD1, BICD2, BIRC5, BLTP3B, BRCA1, BRIP1, C11orf65, C3orf52, C5orf34, C7orf25, CADPS,
CARD10, CCDC138, CCDC171, CCP110, CD48, CDADC1, CDC25C, CDC27, CDC7, CENPE, CENPL, CENPU, CEP57L1, CFAP119, CHML, CKAP2L, CLTCL1, CMIP, CNTRL, COA1, CPNE2, CRLF3, CRYBG1, CTD-2319I12.10, DCLRE1C,
DEPDC4, DERA, DHRSX, DNAJC12, DSN1, DTNB, E2F8, ECT2, EDRF1, EEF1B2P6, EHBP1, ENTPD6, EXO1, EXTL2, FAM185A, FAM30B, FANCA, FANCM, FBXL4, FRMD5, FRMPD3, FRYL, FSIP1, FUT8, FUZ,
G2E3, GAREM1, GLB1L, GLCCI1, GNB4, GPANK1, GPER1, GPLD1, GPR146, HAUS8, HBEGF, HELLS, HIKESHI, HIP1, HJURP, HLTF, HNRNPA1P16, HSDL2, HSH2D, HSPG2, IAH1, IGHD, IGLV1-44, IKBKE, IKZF1,
IL18, ING1, INVS, IQSEC1, IRAG2, IRS1, JARID2, KHDRBS2, KIAA1549L, KIF14, KIF18A, KIF24, KNL1, KNTC1, LAMA3, LDHAL6B, LDLRAD2, LGALSL, LIN9, LINGO3, LRRC14B, LRRCC1, MAGI3, MAP3K4, MAP3K9,
MAS1, MAST1, MED26, METTL2A, MINDY4, MSH6, MTBP, MTCL1, MTF2, MTHFD2P7, MXD4, N4BP2, NCAPD3, NCAPG, NCAPG2, NCF4, NDC80, NEIL3, NEK2P4, NEURL2, NOSTRIN, NR3C2, NREP, NSD2, NUCB2,
OIP5, ORC5, OSBPL10, P2RX5, PALS1, PARPBP, PBK, PHF3, PHLPP1, PIANP, PIK3R3, PITPNM2, PLA2G15, PLCXD3, PLEKHH3, PPM1J, PRIMPOL, PRR11, PSMC3IP, RAD51AP1, RBL1, RIPOR3, RMDN1, RMI2, RP11-108O10.8,
RP11-1415C14.3, RP11-211N8.3, RP11-347C12.12, RP11-347C12.3, RP11-379K17.5, RP11-452G18.2, RP11-632K20.7, RP11-680G24.4, RP11-691N7.6, RP13-1032I1.10, RP4-706A16.3, RP5-1021I20.4, RPL18AP3, RPL32P29, RPL6P27, RPL7P23, RPS3AP26, RPS3AP47, RPSAP12, RTKN2, RUMY4, RUNX2, S100PBP, SCLT1, SEMA4A,
SERTAD2, SGO1, SLC16A10, SLC25A40, SLF1, SMG1P1, SNAI3, SNCB, SNX29, SNX29P1, SRGAP2, SRGAP2C, SRP54-AS1, SSBP2, SSH1, STK3, STK39, SULT1A4, SYNE2, TAB1, TACC3, TBC1D4, TBP, TERF1, TEX35,
TICAM1, TK1, TM7SF3, TMEM100, TMEM107, TMEM126A, TMEM234, TMEM256, TMEM9, TNFAIP8, TNFRSF21, TRANK1, TRIM60P14, TRRAP, UBR5, UIMC1, USP30, XKR5, XKRX, YEATS2, ZCCHC24, ZCCHC7, ZDHHC20, ZNF215, ZNF277

Down-regulated or lower (250):
ABCC9, ABHD17A, ABHD17C, AC006449.1, AC006449.2, AC008522.1, AC068533.7, ACADVL, ACTG1P17, ACTN1, ADM5, AIFM2, ANXA2, AP5Z1, ARFGAP1, ARPIN, ARSB, ASAP3, ASS1P12, ATP6V1E1, ATPAF1, B3GNT7, BAHD1, CA14, CACTIN,
CARD9, CARMIL2, CATSPERH, CBX6, CCDC50, CCDC78, CCSAP, CD226, CD68, CDK3, CEL, CELSR2, CFAP263, CLCN7, CNIH3, CNOT12, COL5A2, COLEC12, CORIN, CROT, CYP27B1, CYP2D8P, DENND2B, DGAT2, DLK2,
DNAJC22, E2F6, EFNB1, EIF4A2P3, EML3, EPPIN, ETS2, EXOSC6, FAM106A, FAM47E, FBLIM1, FCAR, FGFR1, FITM1, FOXD4L1, FOXK1, G3BP2, GABBR1, GADL1, GALNT10, GALNT4, GAREM2, GET4, GGNBP1, GHDC,
GLB1L3, GLTP, GOLGA6L4, GPR75, GRIN3B, GS1-393G12.13, GSK3A, HAL, HAS3, HDLBP, HIF1AN, HMOX1, HSPA9, HTR7P1, IGHVII-30-43, ING5, IQANK1, ITK, JAK3, KCNA7, KCNE3, KCNH4, KDM5C, KIAA1549, LONP1,
LRRC74B, LTBP2, MAFF, MAPK11, MAPK6, MARCHF1, MAX, MDK, MGAT4B, MIGA2, MMP23B, MPHOSPH8, MRPS36P1, MTND1P23, MYH11, MYO1F, MYO6, MYRF, NBEAL2, NEB, NFE2L2, NFYA, NPLOC4, NR4A1, NSFP1,
NXF1, ODCP, OR7E7P, PADI4, PDE4D, PDIA3P1, PDLIM2, PDLIM5, PECR, PEDS1-UBE2V1, PER2, PLAGL2, PLEKHA1, PLEKHA6, PLPP5, PLXNB1, PNPLA6, PPAN-P2RY11, PPM1N, PRORSD1P, PSAP, PSMA1, PSMC4, PTK7, PTP4A2P1,
PYHIN1, QSOX1, R3HDM4, RAB13, RBM8A, RGL4, RHOQP1, RIMBP3C, RNF135, RNF216, RP11-134G8.6, RP11-155G14.5, RP11-177B4.1, RP11-434D12.1, RP11-455G16.1, RP11-468E2.4, RP11-505K9.4, RP11-529K1.3, RP11-542C16.2, RP11-550F7.1, RP11-552F3.12, RP11-566K19.5, RP11-568K15.1, RP11-673E1.3, RP11-79P5.10,
RP11-831H9.11, RP4-669L17.8, S100A10, SAMD5, SCAF1, SDF4, SEC14L6, SEC24C, SENP3-EIF4A1, SERPINB8, SF3B6, SGMS2, SH3BP2, SHISA9, SIK1, SKI, SLC16A7, SLC25A22, SLC25A41, SLC38A10, SLC7A5, SLC7A8, SLC9B1, SPATS2L, SPCS3,
SQSTM1, SREBF1, SRF, SRPRA, SSUH2, STAP2, STK26, STK35, STX16-NPEPL1, SULT1A3, TAPBP, TBKBP1, TEX14BP, TEX261, TGM1, TMC4, TMC5, TMC7, TMEM130, TMEM139, TMEM200B, TMEM216, TMEM236, TMEM259, TNFAIP1,
TNRC18, TPD52L2, TRADD, TRIM58, TRUB1, TSPAN17, TYK2, UGCG, UHMK1, UPP1, VHL, VSIG10, VSTM4, WFDC1, XKR8, ZACN, ZBED3, ZC3H7B, ZCWPW1, ZDHHC15, ZNF362, ZNF614, ZNF783, ZNF816-ZNF321P, ZNF878

Set: Microrna-28 Replacement Non-Hodgkin Lymphoma GSE81236 1
Study: GSE81236
